Organism: Homo sapiens
Source: CM4AI KOLF21J CRISPRi Gene Perturbation Atlas, Harmonizome

Up-regulated genes (715):
TMEM107, MAST1, RAPGEFL1, DHFR, IGSF11, PRPSAP2, MAEA, GPR3, ELL3, PHLDB3, ADAM17, NANP, PUM2, ABCA1, CD99L2, BOLA1, BAG1, PPM1D, SPI1, ZNF3, GTF2A1L, ZNF594, PDE8A, ZNF254, FGF4,
TRAF1, ATP2A1, USP2, VWC2, ZBED8L, RASSF1, MPDU1, PKNOX2, WNK4, COMT, UBXN7, PKNOX1, GOLGA6C, LRRC25, UNC13C, CDH12, NGEF, ZPBP, AOC2, SYCP1, DCHS1, KCNJ8, RGPD3, GNB3, CD34,
RCCD1, ZNF230, KGD4, VRK1, SS18L1, ZFX, RAB24, KIF1B, LRRN3, MBNL2, CLIC6, ZNF415, EPHA5, CENPQ, C2orf72, ZNF534, NDUFAF5, TLE2, AQP4, HS3ST5, ITGBL1, RPGRIP1, NXN, NTM, CIAO2A,
NELFA, PPP1R10, KDSR, SPDYE12, TMEM269, SALL3, TSTD1, ALS2CL, MAMDC4, DUSP10, NXPE2, NOS1, PTPRG, LDB2, BTN3A1, TRA2B, PRELID2, LMAN2L, SEC23IP, ACTG2, CD226, NUP205, NGF, ZC3HAV1L, NUP54,
ENPP4, TTLL7, MEIG1, DLL4, WLS, RDH13, DNAI7, ACOT6, SKAP1, DAND5, HBEGF, SYT3, VAC14, FAM124A, UBE2I, IRGM, GJB3, H4C16, MYO7A, TECTA, SIPA1L1, PCMTD1, MED22, OGDHL, RIOK2,
ASS1, TPPP, SMIM38, MTARC1, PIR, PDE1A, FGF23, MESP2, NPAS2, ZNF75A, SETD5, CHGA, PEBP4, MTM1, KCNH4, CACNG5, ZNF573, GSTO1, CMYA5, MIGA1, KIF6, BEST4, CEP170, AKAP13, MMP26,
RB1, POU2AF3, IFFO1, IGSF22, ZNF564, DHX57, GLIS1, NMNAT1, ZNF233, MPV17L, SNAP29, LSM14A, MCF2, KCNMB1, CFAP52, CRYGD, PRSS35, IL2RA, CSGALNACT1, SCUBE1, LYG1, ZNF773, KCNJ11, GOLGA8B, ZNF292,
DPPA3, UBALD2, ACSF3, SMIM10, CEP15, DDX39B, OMG, GRAMD1B, IL7, SPDYE1, TAB1, TTLL9, SYNDIG1L, ODR4, NKD1, IL18, NUTM2E, XIRP2, LRRC19, ADCY4, TRNP1, EHBP1L1, SPATA20, ZFAND2B, MITF,
TBCEL, CASKIN2, UEVLD, DPY19L2, VCX3A, TMEM150C, DCHS2, KLHL17, GNRH1, PSD, SLCO1B1, SPATS1, FAM8A1, PDLIM5, NT5C, PRSS54, RGPD6, PTGER1, PRADC1, EARS2, KPNA4, TIGD4, OAF, PHETA2, ADAP1,
ARNT2, SIGLEC10, GOLGA8A, COL10A1, CCDC13, ZP3, AKR7L, NUTM2G, TLE6, EFTUD2, PMVK, NELFB, SLA2, RTF2, ETV5, ARID4B, EIF3CL, GPLD1, MINAR1, ADAM19, AXDND1, HMGCL, GLB1L, TANGO2, ICAM1,
MYLK3, ASB12, PRELID3A, DNAAF11, PDP2, IHO1, RXFP1, TMEM253, TP53TG5, TIE1, MROH1, LRRC58, CERCAM, COL27A1, CLEC2L, TCTN3, EHF, CNBD2, LYSMD1, SLC26A7, AGER, E2F3, SPMIP9, FNBP1L, JARID2,
KIAA1217, MUC16, MED13L, SLC10A4, RNPEPL1, HAPLN1, ARFRP1, TBC1D9, CD302, UBXN10, PIGF, FOXO4, SERPINB2, ZNF365, CHPF, FAM209A, ARHGEF33, SRGAP2B, METAP1D, MCHR2, MIS18BP1, FIGNL2, KCNV2, TCF7L2, ENPP3,
CEBPD, SVOP, PPP4R2, SNAP25, PLVAP, ZFP3, ARHGAP25, POFUT1, PHYHIPL, C4orf51, CCDC88A, ZNF665, MAFB, TKTL1, LSM6, ELK1, NAALADL1, RABGAP1, WBP4, C20orf144, ZNF835, RHD, H2AC8, TIGD2, TNRC6B,
SHE, EFHD2, THNSL2, CSGALNACT2, LOXL4, RNGTT, HDAC5, ACOX2, PSTPIP1, FHIP1A, IL3RA, GPR149, NEK2, ATAD2B, CRYGN, UBN2, FNDC5, ZNF566, SGPP1, L3MBTL3, KIAA0825, DAPK3, HCN2, ZNF274, ZNF319,
TNKS, ATRX, CHCHD4, FAM151A, NOS2, H2AJ, PRR14, JMJD7, GPATCH1, GIPC2, LHX6, TBKBP1, ITK, SULT1A3, C17orf107, NAPRT, UBL7, GEMIN4, ANKRD6, CDH7, HTR2C, QRFPR, SMARCD1, CST6, RHOB,
FAM216A, FANCD2OS, KLHDC1, GRAMD2A, LDHD, SUPV3L1, MND1, ZNF470, GRIN3B, ASH1L, METTL24, GCSAM, RNF212B, LVRN, CCDC160, KLHL11, NUMB, SHROOM2, PIP5K1A, FKBP6, DACH1, ZNF543, RHOBTB2, THNSL1, SETSIP,
SCN10A, TXNRD2, MAT1A, FAM90A12, THOC3, CEND1, CHCHD6, WASHC3, CASS4, FCRL5, ERN2, SLC4A1AP, ANKFN1, TNNC1, RUSF1, BTK, EP300, RASGEF1C, GOLGA1, ABHD4, PRH2, ZIC2, SPDYE5, CAMKK2, BRD10,
RGPD1, CNTNAP2, DROSHA, CACNB2, XKR4, TACR3, CACTIN, NUDT18, TMEM11, IFT80, PEX1, SLC24A2, GVQW3, MTSS1, PCSK2, SLC8A3, PDE4DIP, H4C5, CYP4X1, DMRTC2, CSDC2, MAP3K21, PLA2G15, CTHRC1, FRZB,
H2AC21, SLIRP, ZNF703, CLDN23, MATN4, RHBG, LYPD6, MROH6, NEXN, ADCY10, SAMD7, OR13A1, CATIP, KCNJ3, THAP5, S1PR3, HAUS3, RIMS2, DRC3, EMC10, NHEJ1, CACNG2, TMEM42, AZIN2, TUBA4B,
SP140, BLZF1, MFSD2B, TMA16, HSH2D, BRMS1L, ALX1, PSME3, FAM186B, BRME1, APCDD1L, CATSPERB, TMEM217, UPP2, OLIG3, TNS1, CNKSR2, APBB1IP, HTRA4, NDRG4, BMP4, COL5A3, TMTC2, PLN, CLMB,
CLDN14, ADAMTS5, PHETA1, ASCL2, INSRR, SPAG5, BTBD17, VAV2, SNX17, ZNF614, SYNGR1, IL18R1, PTPRB, APOBEC3G, TNFAIP3, P2RY2, CTRL, MAP3K2, WFDC11, KBTBD4, ZC3H11A, GOLPH3L, PDE1C, SH3BP1, C6orf58,
GRM2, PITPNM2, ARHGAP32, ARHGAP17, ZNF845, CACNA1A, BBX, HAPLN4, GTPBP3, STAT5A, ATXN7L2, ADGRB3, RNF43, C3orf18, WDR5B, SREK1, LEF1, RUMY1, TGM7, RAB3C, WDR31, SMARCAD1, UBE2QL1, SRR, KLHL14,
RFC5, CCR9, GLIPR1L1, KDM2A, SLC35F3, PSMG3, TACSTD2, MAML2, UBAP2, MIEN1, UGT3A1, DHX15, PCDHA3, MPI, SLC52A3, PLEKHO2, ARG2, HPCA, KLF3, TFEB, FOSL1, AADACL3, TINCR, PCDHGC3, ARHGAP36,
ZNF333, SNORC, JAM3, SLC22A4, MLEC, TOE1, GPR153, ATP10A, AHRR, FAM178B, GGTA1, RNF5, CUL1, FANCB, C6orf52, SSTR2, PPA2, DDX18, OXER1, SEMA3F, CDC14A, GPR108, MYT1, SPMIP2, LARP6,
SNX4, ACVR2A, TRPC5, NKX6-2, LMO2, DCDC2, GUCA1B, SRGAP1, IER5L, APC2, ZMYM4, ATG2B, CARMIL1, EDDM13, SPATA18, WNT5B, SPRYD7, NRXN3, AARD, GCDH, EVPL, P2RY13, TMCO6, IQSEC1, SYNPO2,
RBM41, CYP2J2, SMOC1, PANX2, GHITM, MASP1, PPM1H, RAB12, FAM156A, SH2D5, EYA4, SOS2, SHOC1, SDHAF4, POU3F4, SPRY4, DSE, DRC8, OTUB1, PPP1R18, CFI, AKR1C1, CIART, PDZD4, FRRS1L,
CPNE5, KDR, KCNG2, SNAPC2, PAH, CRAT, RBM39, KRT86, FXYD7, CHRNA3, LCP1, RNF32, EIF4G1, GRHPR, EGLN2, POPDC3, IKBIP, USP4, FLT4, UGT1A8, GFRA2, RASGEF1B, MBTPS2, MIER3, SSR2,
PRRG4, MFSD11, DISP1, EPSTI1, PARP4, PKN2, TMEM178B, CYP46A1, MTX3, PRPF3, DNAL4, FERMT3, ZNF77, PPP1R12B, RALGAPA2, ZNF786, ZNF561, TSKS, PCDHGB3, CDH23, CCDC40, ATG16L2, SLC66A1, GPR151, NR1I2,
NADSYN1, GCNT1, EHD3, NCOA4, DDIT4L, ZHX3, HJV, GLIS2, YTHDF2, RSPH9, ALK, TMEM198, CIAO2B, BNIPL, CBLN1

Silenced gene: DDX27
